Set: PPIH
Organism: Homo sapiens
Source: Harmonizome dataset CM4AI KOLF21J CRISPRi Gene Perturbation Atlas
Set type: gene perturbation
Association: gene-gene perturbation associations by differential expression of gene A following perturbation of gene B
Measurement: gene expression by RNA-seq
peptidylprolyl isomerase H (cyclophilin H). The protein encoded by this gene is a member of the peptidyl-prolyl cis-trans isomerase (PPIase) family. PPIases catalyze the cis-trans isomerization of proline imidic peptide bonds in oligopeptides and accelerate the folding of proteins. This protein is a specific component of the complex that includes pre-mRNA processing factors PRPF3, PRPF4, and PRPF18, as well as U4/U5/U6 tri-snRNP. This protein has been shown to possess PPIase activity and may act as a protein chaperone that mediates the interactions between different proteins inside the spliceosome. [provided by RefSeq, Jul 2008] (NCBI Entrez Gene Database, 10465)

Increased expression (265):
NDRG1, SOX14, CASP8, OR10A2, PERM1, GJB1, UCP3, UCP1, CSTL1, KCNJ8, NPSR1, XCL2, TUBB8, TNNI1, TMTC1, XPNPEP2, UPK3A, NKAPL, SLC6A3, NPAP1, PROKR2, LIPH, SERPINA11, SPINK1, ADRB2,
NBEA, PON1, MFAP5, MYCT1, TNFSF9, HIC1, SLC10A4, TP53INP2, DDX53, CAMK1G, BTBD19, PRSS22, TWIST1, PSD2, CD34, MRGPRX2, TPPP, IL2RG, C11orf86, ARSF, UBE2U, GNAT3, SHISA7, MDM4, MROH6,
MAGED4, PLK5, KYNU, HIPK4, NPIPA7, CORIN, CIROZ, VEGFD, CPHXL2, SMIM41, GARS1, VSIR, OTOF, SAPCD1, ALX4, PNLIPRP2, FRG2C, KRT80, FMO2, HJV, CFAP119, CIMIP2A, TEX53, PRR20G, APP-DT,
CIMAP1B, H4C11, SPAAR, H3-7, H2BC26, MINDY4B, CCNP, ALKAL1, NHLH1, TMEM40, CFAP45, KLRF1, TPTE, TLR5, KCNAB3, SCRT1, SPMIP11, CHRD, PTPRH, SLC35D3, ATP13A4, COL19A1, C1QTNF9, C1QTNF1, MYPN,
XKR3, ZNF441, IMPG1, UGT2A1, ROPN1, GPR85, OOSP1, IL1R2, MTMR11, OVOL1, TMEM41B, TSSK4, SOWAHD, C11orf16, FAM209A, LYL1, BCO1, VWA7, TEKT1, CHI3L1, ALS2CL, EMILIN1, PATE4, COL6A5, GOLGA6C,
CAMK2A, MRLN, ERICH3, OR56A4, OPRK1, CEBPA, TNR, DPRX, NOX1, CDHR4, KLF4, CAMK2B, DCDC2B, FBXO43, KLK7, GPR149, EXD1, MEPE, PLA2G5, TTC24, ADRA2A, ZNF835, SLC36A2, GOLGA8K, GCNT3,
MZB1, KLHL10, SEL1L2, ASTL, SIRPD, PTPN22, ZGLP1, SCUBE3, TP63, PRSS37, CTSS, ATP10B, BCL2L15, PLCD4, RGS11, SYTL4, GCM2, PLGLB1, ACKR3, LPAR5, PTGDR, AGR2, ARFGEF3, MMEL1, HSPB2,
CMPK2, POTEJ, POTEI, KCNH4, C10orf90, AGBL4, TGM1, INSL3, NONO, RHAG, PPP1R3G, KCNJ15, TAS2R46, RAB7B, OR8H1, C5orf46, ZNF365, POPDC2, CCDC154, C17orf107, GFI1B, ZNF132, CTF1, GPR50, PRAP1,
TMEM132D, STAB1, TGM3, NDUFS1, SLC25A5, ARHGAP27, CA14, PSME2, GARRE1, HPCA, C7orf25, RGS7, GPATCH8, TMEM87A, VCP, IQCE, TRAM1L1, C1QTNF3, NUDT3, ITGA11, PLCL1, CISH, SMPD4, HNRNPM, GRPR,
DNAJC9, IFI35, BAALC, MPDZ, RBPJ, CPSF4, PKNOX2, PPM1H, POU5F1B, FNDC3A, GTF3C2, IGFBP6, C19orf33, RNF212, PIGX, TAFA4, MAP2K3, UBA52, LRIF1, KPNB1, PSMD12, TRIM37, SLC36A4, WDSUB1, MED24,
SLF1, SLC5A6, TUBGCP3, PDPR, HK1, FAM124B, ZMYM2, VILL, RPS14, UAP1, RBMS3, CCDC6, MED10, ZNF20, RPL12

Decreased expression (152):
CCT6B, CLCNKA, LOC390937, REXO2, FIBCD1, CCDC17, SULT1C2, CLPSL2, KCNJ13, ROM1, NUTM2G, MEOX2, SULT1A3, CDK3, PRKCD, LRRC36, APOBEC4, IL32, ZDHHC14, PTCD2, CAMSAP3, CHD5, LGALS9, CHML, GCKR,
WLS, EGFL6, FAM161B, RNASEL, HIGD1B, A4GALT, DDAH2, LBHD1, CHRDL2, TMEM81, C1QTNF2, PDCL2, SYT15B, MXRA5, C20orf203, CST3, HEYL, ZEB1, NPIPA6, KY, DUSP29, ABCC11, RIBC2, CFAP126, NPM2,
ABLIM3, NUDT4B, SMTNL1, ABCA9, STPG1, PNPLA3, SLC14A2, AMIGO1, MAP3K15, SLA2, ZDHHC22, LRRC8C, SYT9, ZBED8, PAM, LGI4, MCF2, TUBE1, FAM185A, VPS33B, SMC4, FAM131B, TAGLN3, GLDN, BGLAP,
MRPL40, NUDT22, TRPV1, DOLK, ABCF3, PF4, SLC10A1, SHLD3, CASTOR2, PBLD, CTNS, PDCD7, ABHD5, B3GNT2, OTUD7A, CDKN2AIP, ZNF649, SCAF4, PPIH, FAT2, EFCAB7, PHF23, PIEZO1, TTI1, YLPM1,
MAP3K11, SORBS3, RABEP2, ENO3, INPPL1, IGFBP5, GCC1, SLC51A, COL28A1, MAP2K4, GINS1, FKBP9, SHROOM1, PLA2G15, ADAM32, ZNF654, G3BP2, TBC1D5, SALL2, NBEAL2, OGFOD1, RNH1, SNAPC5, PRKG1, CLPB,
H2AZ1, PPP1R21, ZNF213, RAB2B, PHLPP1, PRIMPOL, DCHS2, DNAJC19, CCSER2, FOXP4, MORC3, PTBP3, ADAMTSL4, BTF3L4, ANKRD45, TXK, LONP2, SIRT3, EIF3C, MRPS21, MSH2, SPATS2, C1orf198, SLC25A40, LTO1,
BAG5, NRF1
